# CPC006 VCAP 6H-mw-ras12-10.0

Organism: Homo sapiens
Source: Enrichr library LINCS L1000 Chem Pert
Set type: genes differentially expressed after treatment with a drug or compound
Resource: https://clue.io/

Up-regulated or higher (216):
NUDT21, JUN, GULP1, TLCD3A, CEP170, COPZ2, OR10H2, CCDC90B, DUS1L, MAIP1, EDA, ADCYAP1, ATRX, ADH5, ABCD3, HCG26, PTK2B, CACFD1, SYK, ERG, ANGPTL2, SYNGR3, MNAT1, NPHP4, REG1CP,
PRCP, STEAP1B, BDKRB2, ASRGL1, CSF3R, MAP3K7, EP300, ITGB3, CEP76, GPR107, AMPD3, CTF1, DSG2, CPD, PDE4A, CBX4, DBH, DDX28, ESR1, SLC27A3, NARS1, PRG4, ANK1, TAF1D, SPACA9,
GLP2R, HSPA1L, CDC25B, PTPN22, ADCY2, IL13RA1, AAMDC, PLCE1, CLIP1, ALDOB, PSMA2, BATF, CCDC59, HIPK3, SORBS3, CA14, PTPN21, GABRB3, FOXC2, LAP3, MATR3, KDM3A, TEX41, HDGFL3, FAM168B,
ZNF91, GRN, CALD1, ART1, TMEM258, DTL, RITA1, EGFR, TBC1D1, LOXL1, C2orf42, CENPC, CDHR1, CPLX2, GCFC2, ELAVL1, CYP46A1, PPM1H, ANXA11, AKAP8L, DPY19L1, ZNF862, KIRREL1, AMT, ZNF586,
PSMA7, ABL1, AASS, SUB1, CHMP1B, DICER1, CELF3, BIRC5, APOE, HCG4B, GLO1, HNRNPA3, TRIM13, HFE, NREP, CCDC22, NAXD, RBM15B, DPT, SIRT3, AMZ2, HSP90B1, CALM3, ARF6, IGFBP1,
CD44, PTN, GTF3C5, RAD50, C11orf71, SLC2A6, ZC3H7B, MYLK, ANKRD17, CAPN10, AFAP1, C5, DGCR11, NRG1, MELK, CD81, HIGD2A, CHD8, DUSP5, COL10A1, DMP1, HIGD1B, OLFML2B, ZBTB3, HNF4G,
POU5F1P4, FBXO9, DNAH6, HEMK1, DERA, CNTN1, SPOCK1, HSPH1, CEACAM1, ELF5, FBXL6, CCNT2, TCP10L3, NR2F6, COL1A1, SMYD3, APPBP2, FLJ42627, PCGF2, TAF4, CBFA2T2, BSPRY, NOTCH1, CD6, HLA-C,
LMO4, SPAG7, HINT1, XBP1, DNAAF2, ECH1, IGHM, CRTC1, DCTD, PHGDH, CACNG4, GTPBP1, CALU, EDDM3B, CACNG5, AK2, GHR, COX7B, ITPR1, EML3, ARHGEF3, CASP1, RHO, C2CD5, AP2S1,
CEP104, CCL25, HADHA, RAD51C, AGK, CFH, DIAPH1, CCR9, UNC93B1, ERLIN1, HNRNPM, EPOR, IFI44L, AKAP9, HOMER2, PAX4

Down-regulated or lower (103):
- ABCG1 (ATP binding cassette subfamily G member 1)
- ACAT1 (acetyl-CoA acetyltransferase 1)
- ACOX1 (acyl-CoA oxidase 1)
- ADRA1A (adrenoceptor alpha 1A)
- AFF4 (ALF transcription elongation factor 4)
- AGPAT1 (1-acylglycerol-3-phosphate O-acyltransferase 1)
- AHCYL2 (adenosylhomocysteinase like 2)
- AIF1 (allograft inflammatory factor 1)
- AKT1 (AKT serine/threonine kinase 1)
- ALCAM (activated leukocyte cell adhesion molecule)
- ALDH9A1 (aldehyde dehydrogenase 9 family member A1)
- ALDOA (aldolase, fructose-bisphosphate A)
- ALPL (alkaline phosphatase, biomineralization associated)
- AOX1 (aldehyde oxidase 1)
- ARMH3 (armadillo like helical domain containing 3)
- ART3 (ADP-ribosyltransferase 3 (inactive))
- ATP5PD (ATP synthase peripheral stalk subunit d)
- ATP8B2 (ATPase phospholipid transporting 8B2)
- ATXN10 (ataxin 10)
- B4GALT7 (beta-1,4-galactosyltransferase 7)
- BAD (BCL2 associated agonist of cell death)
- BAHCC1 (BAH domain and coiled-coil containing 1)
- BAIAP3 (BAI1 associated protein 3)
- BCAT1 (branched chain amino acid transaminase 1)
- BEX4 (brain expressed X-linked 4)
- BLMH (bleomycin hydrolase)
- BMAL1 (basic helix-loop-helix ARNT like 1)
- BNIP3L (BCL2 interacting protein 3 like)
- BRAP (BRCA1 associated protein)
- C2 (complement C2)
- CAD (carbamoyl-phosphate synthetase 2, aspartate transcarbamylase, and dihydroorotase)
- CAP2 (cyclase associated actin cytoskeleton regulatory protein 2)
- CAPG (capping actin protein, gelsolin like)
- CARD10 (caspase recruitment domain family member 10)
- CBX8 (chromobox 8)
- CCDC144A (coiled-coil domain containing 144A)
- CCHCR1 (coiled-coil alpha-helical rod protein 1)
- CCN2 (cellular communication network factor 2)
- CDKN2D (cyclin dependent kinase inhibitor 2D)
- CHN2 (chimerin 2)
- CLEC1B (C-type lectin domain family 1 member B)
- CLINT1 (clathrin interactor 1)
- COL18A1 (collagen type XVIII alpha 1 chain)
- COPB2 (coat protein complex I subunit beta 2)
- CPNE6 (copine 6)
- CSNK2A1 (casein kinase 2 alpha 1)
- CSPG4 (chondroitin sulfate proteoglycan 4)
- DDB2 (damage specific DNA binding protein 2)
- DDR1 (discoidin domain receptor tyrosine kinase 1)
- DUSP7 (dual specificity phosphatase 7)
- EFNA4 (ephrin A4)
- ELP5 (elongator acetyltransferase complex subunit 5)
- EN2 (engrailed homeobox 2)
- ENDOU (endonuclease, poly(U) specific)
- ETF1 (eukaryotic translation termination factor 1)
- EYA2 (EYA transcriptional coactivator and phosphatase 2)
- FOXO1 (forkhead box O1)
- GGA1 (golgi associated, gamma adaptin ear containing, ARF binding protein 1)
- GNA11 (G protein subunit alpha 11)
- GNL3L (G protein nucleolar 3 like)
- GP1BA (glycoprotein Ib platelet subunit alpha)
- GPR135 (G protein-coupled receptor 135)
- GTF2E2 (general transcription factor IIE subunit 2)
- GUF1 (GTP binding elongation factor GUF1)
- HAND2 (heart and neural crest derivatives expressed 2)
- HESX1 (HESX homeobox 1)
- HK3 (hexokinase 3)
- HS3ST1 (heparan sulfate-glucosamine 3-sulfotransferase 1)
- IFNA2 (interferon alpha 2)
- IFT122 (intraflagellar transport 122)
- IFT74 (intraflagellar transport 74)
- IL6ST (interleukin 6 cytokine family signal transducer)
- IRF5 (interferon regulatory factor 5)
- KAZALD1 (Kazal type serine peptidase inhibitor domain 1)
- KAZN (kazrin, periplakin interacting protein)
- KCNJ13 (potassium inwardly rectifying channel subfamily J member 13)
- KCNK7 (potassium two pore domain channel subfamily K member 7)
- KIAA0509
- KLK13 (kallikrein related peptidase 13)
- LHX1 (LIM homeobox 1)
- LOX (lysyl oxidase)
- LPGAT1 (lysophosphatidylglycerol acyltransferase 1)
- MAPKAPK2 (MAPK activated protein kinase 2)
- NAV2 (neuron navigator 2)
- NOL8 (nucleolar protein 8)
- NPEPL1 (aminopeptidase like 1)
- NRTN (neurturin)
- NUP210 (nucleoporin 210)
- PGM5 (phosphoglucomutase 5)
- PKIG (cAMP-dependent protein kinase inhibitor gamma)
- PLEKHH3 (pleckstrin homology, MyTH4 and FERM domain containing H3)
- PLS1 (plastin 1)
- PMS2P5 (PMS1 homolog 2, mismatch repair system component pseudogene 5)
- QTGAL (queuosine-tRNA galactosyltransferase)
- SESN1 (sestrin 1)
- SLF2 (SMC5/6 complex localization factor 2)
- SMNDC1 (survival motor neuron domain containing 1)
- SYNRG (synergin gamma)
- TFEB (transcription factor EB)
- TMCO1 (transmembrane and coiled-coil domains 1)
- TMEM109 (transmembrane protein 109)
- WASHC3 (WASH complex subunit 3)
- ZNF451 (zinc finger protein 451)
